Gene list: GPR114 knockdown 96h PC3
Species: Homo sapiens
Database: Enrichr library L1000 Kinase and GPCR Perturbations
Set type: genes differentially expressed after knockdown, knockout, mutation or overexpression of the named gene
Resource: https://clue.io/

Up-regulated or higher (300):
AAMDC, ABCC8, ABCD2, ACADL, ACADS, ACTL6B, ADAP1, ADCYAP1R1, ADGRF1, ADH1A, ADH1B, ALDOB, ALOXE3, APC2, APCS, ARHGAP24, B3GALT1, BCL2L2, BICRA, BRSK2, BTNL3, C2CD5, CACNA1F, CBLB, CCDC30,
CCDC92, CCHCR1, CCL25, CCT2, CDHR1, CDK5R1, CEP250, CLIC1, CNGA1, CNTFR, COQ8B, CPNE1, CSNK1G3, CTRB2, DCAF4, DHX16, DHX32, DKFZP434A062, DNAJB2, DNAJC7, DRD2, DUSP21, EBAG9, EEF1D, EEF1G,
EFCAB14, EFL1, EHD4, EID1, EIF3M, ELP6, EMCN, EPB41L1, EPB42, EPM2A, EPS15, ERLIN2, ERN2, ETF1, EYA3, FAM120C, FAM124B, FAM149B1, FAM30A, FASTKD4, FDFT1, FER1L4, FERMT2, FETUB, FFAR2,
FGL1, FKBP1B, FLT3, FMO4, FOXC1, FOXJ3, FSD1, G0S2, GABRG3, GADD45A, GARRE1, GCNT4, GEMIN7, GPR143, GPR21, GPR85, GRB10, GRIK2, GRIN1, GRM8, GTPBP1, H1-4, H1-5, H2AX, H2BC15,
H4C7, HAUS5, HDAC11, HIPK2, HLA-DOA, HLA-F-AS1, HOXD9, HPRT1, HSD11B2, HSD17B2, HSD17B7, HTR4, ICE2, IFT27, IGFBP7, IL12RB1, IL3RA, IL5RA, ILKAP, INO80D, ITIH2, KATNB1, KCNA10, KCNG2, KCNJ14,
KCNJ9, KIF25-AS1, KIFC1, KRT19P2, LAMA1, LAMA4, LARGE1, LARP7, LDAH, LGALS13, LGALS4, LGALS9, LINC00260, LOC100130741, LOC100506162, LOC389906, LOC400084, LOC92249, LPCAT4, LRRC36, MAD2L1BP, MAST2, MED31, MGAT5, MIEF1,
MMS19, MRPL2, MTMR3, MTNR1B, MYT1, NCR1, NDE1, NDUFA5, NECTIN3, NFIB, NOL7, NOLC1, NSDHL, NTRK3, NTSR1, OPRK1, OR12D2, OR1F2P, OR7C1, OTUB2, OXLD1, P2RX7, PCDHB1, PDCD11, PDE4C,
PHF20L1, PHLDB1, PLLP, PNP, POLL, PPARD, PPP1R12B, PRAMEF12, PRB3, PRDM12, PRKD1, PRPF19, PRSS23, PSEN2, PSORS1C1, PTCRA, PTGER3, RAB40C, RACK1, RADX, RAI14, RANGAP1, RAP1A, RAP1GAP, RAP2A,
RAPGEF2, RBM22, RERGL, RFX3, RHO, RIMS1, RMC1, RNF38, RPL13, RPL35A, RPL7A, RPL9, RPS25, RSPH6A, RUFY1, RUNX1T1, SAMD4B, SCAPER, SCIN, SCN5A, SCRIB, SCTR, SCYL3, SEC14L1, SEMA7A,
SERPINA3, SEZ6L, SHC3, SIRT6, SLAMF7, SLC12A4, SLC14A2, SLC16A10, SLC1A7, SLC30A4, SLC35F2, SLC5A2, SLC6A20, SLC7A9, SMAD3, SMAD6, SNAP25, SNAP91, SNCG, SPACA1, SPIN2A, SPTAN1, STAP2, STK38, STYK1,
SYDE1, SYNGR3, SYT12, TAF1, TAF2, TAF4, TCHH, TCP10L, TEX13B, TEX15, TGIF2, THRA, TIPRL, TMEM40, TMEM59, TMEM74B, TMUB2, TNIP2, TNKS, TPM1, TPSG1, TTC19, TTLL7, TUBB4A, TULP1,
TUT4, UBE3B, UBQLN4, UBXN7, UNC119B, UPF2, USPL1, WBP2, WDR5B, WDTC1, WIZ, WSCD1, YWHAQ, ZBTB39, ZC3H7B, ZFHX2, ZFP2, ZNF137P, ZNF16, ZNF280B, ZNF493, ZNF667, ZNF696, ZSWIM1, ZZEF1

Down-regulated or lower (300):
DHX30 COPB2 PPP4R2 WASL INPP4A TOR4A REST TPRA1 ULK4 ZDHHC6 NUBP2 SH3BP1 APBB3 POLG2 COL16A1 SECISBP2 BLZF1 ZC3H14 ZNF518A HMGN5 KREMEN2 EGLN2 ENOSF1 PDLIM3 ABCC3
TRAK2 MCM6 FBXO42 ELF1 CHD1L RSPH14 DCTD TMEM267 DECR1 SETD1A CTDP1 MARCKSL1 IL15 PTBP3 GABRA6 XYLB B9D2 TRIP6 CSNK1A1 TNP1 KCNK7 RRP15 TCF3 SURF2 GPLD1
TRIM62 VPS16 VPS4A IGFLR1 CADPS WDR25 NUBP1 RPA1 PARP1 PPIL2 TOR1AIP1 DEGS1 GPR32 PFKL PNPLA3 ICMT BRCA1 GSTM1 CELSR3 RPL6 TRPM4 CACNB4 PSMD6 KNL1 HAB1
MTMR10 ADAMTS13 SBNO1 WDR59 CREG1 DDB2 PRSS50 RAB14 COLEC10 ATN1 PPP2R2D CASZ1 METAP2 LASP1 ZNF80 MLN TSSK1B SPTLC1 IL9 TNFAIP2 TAF6L DPYS LLGL2 FLCN CABP2
PCDHGA1 LINC01565 RRP8 KLK1 COL19A1 DTL FAM110D ARFGAP2 NFX1 UBE2D3 PCDHB8 RFWD3 PLK4 PPP6R1 CCDC81 CD44 CHEK1 LTB4R GALR2 CBR3 TNP2 IFNA2 APBA1 HEATR3 CCDC82
CLCN5 DSG2 RPN1 MROH9 GABBR2 GIPR INTS14 ING2 TNK1 GALK1 TXNRD1 ATP6V1E1 AP2S1 ARHGEF16 FAM86C1P NIPBL SMARCA2 TSPAN14 FCN2 DHFR TGOLN2 EMC1 DHX8 DMRT1 TLR4
MYO7B PRM1 NUP85 TONSL MTOR IFT122 SLC29A2 NOL6 NUP88 EIF5 ISOC1 ACYP2 MED13 MRPL58 NCKIPSD PIK3R5 GRM1 B4GALT7 USP39 FPGS SIGMAR1 SDHB UCP1 CNTNAP2 PRKRIP1
CYP2B6 HELLS APH1A CHRD CDH18 EPN3 PREB TXLNG DPH2 RAP2C DUSP13B NISCH NBR2 P2RY1 CTAGE9 TRAF2 FANCI UBE3A ZNF484 CENPN PITPNM3 ACBD4 DNM1 CCL7 CLDN9
FGF6 ABCF3 FIBP BRIP1 AGFG2 ERP44 SNAP23 CCL27 NUDT7 PSMD12 SLC22A6 LRRC75B EIF4E SOCS1 TOR3A CABP1 MYCBP2 VSTM4 NRF1 GAA PLEKHH3 RPL12 IARS1 GCM2 DDX1
KYNU NPAS3 DIMT1 SMARCD2 ADO GADD45GIP1 WDR6 B4GALT4 PPP2R5A FURIN FCAR TTC21B DHX29 ERCC2 HTN1 DNMT1 BRCA2 FAM120A ELK1 NOSIP KRT37 CEBPZ SPATA2 SOSTDC1 TEF
JAG1 PCNX4 ZMPSTE24 VCX2 SPRED2 ACSBG1 CYP2W1 SPR PEX13 GYS2 ZNF212 HMMR IFNA1 ACTL7B SLC25A32 CDK2AP1 GRTP1 OTUD4 SYT5 TMEM121 GPR45 CRYBB2 CDCA8 NUP188 LBR
BUB1 SACK1E GARNL3 CXXC1 ZNF407 NSA2 USP19 HEBP1 PRORP THOC7 CCDC28B MDFI PTPA DISC1 GTF2F1 PQBP1 PRPH2 AGMAT ARMCX4 FANCG LOC100287483 SCCPDH FAM204A PML SUV39H1
